Anastrozole_HS-578T
Homo sapiens, Harmonizome dataset Tahoe Therapeutics Tahoe 100M Perturbation Atlas

Anastrozole perturbation in HS-578T cell line (Tahoe Therapeutics)

Set type: drug perturbation
Association: gene-drug perturbation associations by differential expression of gene following drug perturbation
Measurement: gene expression by RNA-seq

Increased expression (100):
- MYH9 (myosin heavy chain 9)
- PLOD2 (procollagen-lysine,2-oxoglutarate 5-dioxygenase 2)
- VEGFA (vascular endothelial growth factor A)
- IGFBP3 (insulin like growth factor binding protein 3)
- CXCL8 (C-X-C motif chemokine ligand 8)
- HSP90B1 (heat shock protein 90 beta family member 1)
- PLEC (plectin)
- PPP1R15A (protein phosphatase 1 regulatory subunit 15A)
- HIVEP2 (HIVEP zinc finger 2)
- COL6A3 (collagen type VI alpha 3 chain)
- CDH13 (cadherin 13)
- FNDC3B (fibronectin type III domain containing 3B)
- SQSTM1 (sequestosome 1)
- MYO10 (myosin X)
- NFE2L1 (NFE2 like bZIP transcription factor 1)
- RPS2 (ribosomal protein S2)
- PABPC1 (poly(A) binding protein cytoplasmic 1)
- EIF1 (eukaryotic translation initiation factor 1)
- HYOU1 (hypoxia up-regulated 1)
- ZSWIM6 (zinc finger SWIM-type containing 6)
- HDAC9 (histone deacetylase 9)
- BRD2 (bromodomain containing 2)
- RPL3 (ribosomal protein L3)
- SRRM2 (serine/arginine repetitive matrix 2)
- ZBTB38 (zinc finger and BTB domain containing 38)
- SPOCK1 (SPARC (osteonectin), cwcv and kazal like domains proteoglycan 1)
- NAV2 (neuron navigator 2)
- EGFR (epidermal growth factor receptor)
- GOLGB1 (golgin B1)
- EXT1 (exostosin glycosyltransferase 1)
- MSN (moesin)
- JARID2 (jumonji and AT-rich interaction domain containing 2)
- YWHAZ (tyrosine 3-monooxygenase/tryptophan 5-monooxygenase activation protein zeta)
- BNIP3L (BCL2 interacting protein 3 like)
- TNFAIP3 (TNF alpha induced protein 3)
- HSP90AB1 (heat shock protein 90 alpha family class B member 1)
- RND3 (Rho family GTPase 3)
- ALCAM (activated leukocyte cell adhesion molecule)
- B2M (beta-2-microglobulin)
- RPS6 (ribosomal protein S6)
- HSP90AA1 (heat shock protein 90 alpha family class A member 1)
- SP100 (SP100 nuclear body protein)
- ANGPTL4 (angiopoietin like 4)
- SDC2 (syndecan 2)
- SPTBN1 (spectrin beta, non-erythrocytic 1)
- APP (amyloid beta precursor protein)
- CALR (calreticulin)
- COL6A2 (collagen type VI alpha 2 chain)
- SHB (SH2 domain containing adaptor protein B)
- ST3GAL1 (ST3 beta-galactoside alpha-2,3-sialyltransferase 1)
- ERRFI1 (ERBB receptor feedback inhibitor 1)
- ASPH (aspartate beta-hydroxylase)
- FAT1 (FAT atypical cadherin 1)
- NCOR2 (nuclear receptor corepressor 2)
- BNIP3 (BCL2 interacting protein 3)
- RPS12 (ribosomal protein S12)
- CD44 (CD44 molecule (IN blood group))
- FAM107B (family with sequence similarity 107 member B)
- IFI6 (interferon alpha inducible protein 6)
- DCBLD2 (discoidin, CUB and LCCL domain containing 2)
- IER2 (immediate early response 2)
- HNRNPA1 (heterogeneous nuclear ribonucleoprotein A1)
- HSPA8 (heat shock protein family A (Hsp70) member 8)
- SOD2 (superoxide dismutase 2)
- EEF2 (eukaryotic translation elongation factor 2)
- MAP4K4 (mitogen-activated protein kinase kinase kinase kinase 4)
- ACTG1 (actin gamma 1)
- RUNX1 (RUNX family transcription factor 1)
- TNIP1 (TNFAIP3 interacting protein 1)
- ATP2B4 (ATPase plasma membrane Ca2+ transporting 4)
- GFPT2 (glutamine--fructose-6-phosphate transaminase 2)
- SMG1 (SMG1 nonsense mediated mRNA decay associated PI3K related kinase)
- RPS8 (ribosomal protein S8)
- HNRNPH1 (heterogeneous nuclear ribonucleoprotein H1)
- FLNA (filamin A)
- ANO6 (anoctamin 6)
- EIF4G1 (eukaryotic translation initiation factor 4 gamma 1)
- STAT1 (signal transducer and activator of transcription 1)
- PKM (pyruvate kinase M1/2)
- CADM1 (cell adhesion molecule 1)
- JAG1 (jagged canonical Notch ligand 1)
- HILPDA (hypoxia inducible lipid droplet associated)
- SFPQ (splicing factor proline and glutamine rich)
- ATF4 (activating transcription factor 4)
- LRRC59 (leucine rich repeat containing 59)
- TPM3 (tropomyosin 3)
- DNAJA1 (DnaJ heat shock protein family (Hsp40) member A1)
- SFTPA2 (surfactant protein A2)
- SEPTIN9 (septin 9)
- HNRNPA2B1 (heterogeneous nuclear ribonucleoprotein A2/B1)
- ABL2 (ABL proto-oncogene 2, non-receptor tyrosine kinase)
- ATXN1 (ataxin 1)
- DSPP (dentin sialophosphoprotein)
- YWHAG (tyrosine 3-monooxygenase/tryptophan 5-monooxygenase activation protein gamma)
- C6orf62 (chromosome 6 open reading frame 62)
- ATP2B1 (ATPase plasma membrane Ca2+ transporting 1)
- P4HB (prolyl 4-hydroxylase subunit beta)
- APLP2 (amyloid beta precursor like protein 2)
- RPS3 (ribosomal protein S3)
- PGM3 (phosphoglucomutase 3)

Decreased expression (100):
COL1A1, TIMP3, VIM, COL1A2, FN1, PSD3, TPM4, DPYD, SERPINE1, SPARC, ADAMTS6, HSPA5, TFPI, LOX, ZBTB20, TMSB10, HMGA2, GAPDH, ATP13A3, LMAN1, TM4SF1, VCAN, CANX, ANTXR2, TRPS1,
PTMA, LOXL2, SEMA5A, ANXA2, ITGA5, RBMS3, PALLD, MT1X, DPYSL3, NPEPPS, CAVIN1, UBC, FBN1, S100A6, RRBP1, ZNF292, GOLGA4, P4HA2, PRR16, ELL2, PAPPA, RLF, DLG1, SBF2, BIRC6,
PRELID2, EBF1, MBNL1, SMYD3, ANKRD28, CALU, SUPT3H, SQLE, FRMD4A, USP3, SULF1, VEGFC, EHD2, WSB1, BZW1, KMT2E, HYCC1, CSGALNACT1, CLIC4, TPM1, PRRC1, CLINT1, QKI, DOCK5, RBMS1,
OGA, SCD, TMEM263, CALD1, RASAL2, COL4A2, AP3B1, POSTN, MAML2, MARCHF6, COPB2, KMT2C, BNC2, GARS1, PXDN, ATM, PIEZO2, RTN4, FOXP1, PTK2, LTBP1, CD109, F3, RERE, ZFAND3
